Gene set: Megestrol Acetate-132 mg/kg in CMC-Rat-Liver-3d
Species: Rattus norvegicus
Database: Enrichr library DrugMatrix
Set type: genes differentially expressed in rat or human cells and tissues after a compound
Resource: https://ntp.niehs.nih.gov/drugmatrix/

Up-regulated or higher (312):
Abat, Abcb11, Abcb6, Abcc2, Abhd2, Acadl, Acads, Acadvl, Acly, Acox2, Acsl1, Adi1, Adora3, Agt, Agxt2, Ak2, Akr7a3, Alb, Alkbh3, Amacr, Anapc11, Aox1, Ap2m1, Apoa1, Apoa2,
Apoe, Arf5, Arl1, Arpin, Asgr1, Asgr2, Tat, Atf3, Atp1b1, Atp5f1d, Atp5mc1, Atp5pb, Atp5po, Atrn, Azgp1, Baat, Babam2, Bckdhb, Bhlhe40, Bola1, Bsg, Btg2, Ca5a, Calm2, Camk1,
Cavin3, Cbs, Ccs, Cdc42, Cdip1, Cebpa, CES5, Chac1, Chka, Chkb, Clic2, Clk4, Cnppd1, Col18a1, Commd6, Copb2, Cops6, Copz2, Cox14, Cox19, Cp, Cpn1, Cpt1a, Cpt2, Creg1,
Crem, Crmp1, Csad, Csnk1d, Ctsl, Cyp2a2, Cyp2c22, Cyp2c6, Cyp3a18, Cyp3a23-3a1, Cyp3a9, Cyp4f6, Cyp7a1, Ddx24, Decr1, Dhrs1, Dnajc3, Dnpep, Dus1l, Dynll2, Eci3, Eef2, Egfr, Eif2s1, Eif3g,
Eif5, Emc3, Enpp2, Ephx1, Etf1, Ethe1, Ets2, Exosc5, Fabp2, Fads1, Fads2, Fah, Fahd1, Fahd2a, Fasn, Fbp1, Fbxw5, Fh, Fmo3, Gadd45a, Gamt, Gck, Gclm, Gdf15, Gjb1,
Grpel1, Gsta2, Gstm1, Gstp1, Gstt1, Gstt3, H1f0, Haao, Herpud1, Hmga2, Hoga1, Hpn, Hsd17b2, Hsd17b6, HSD3B, Hspb8, Ier2, Ifrd1, Inhbe, Isoc2b, Itih3, Ivd, Jun, Junb, Khk,
Klf6, Klf9, Ldha, LOC100125365, Macrod1, Mag, Manbal, Map2k5, Masp2, Mbl1, Mecr, Mfsd2a, Mgat1, Mgat4b, Micos10, Mif, Mmp2, Mpp1, Mpst, Mrpl15, Mrpl16, Mrpl17, Mrpl32, Mrps14, Mrps23,
Mrps25, Mrps33, Mrps35, Msrb1, Mst1, Mtarc1, Mtarc2, Mterf4, Naxd, Ndufa5, Ndufb10, Ndufb8, Ndufs7, Nedd8, Nipsnap1, Nlgn2, Nme3, Nqo1, Nr0b2, Nr1h3, Nr1h4, Nr1i2, Ntmt1, Nudt16l1, Nudt4,
Nupr1, Orm1, Osgin1, P2ry2, Papolb, Park7, Pbld1, Pccb, Pck1, Pcyt2, Pdk1, Pdk4, Pelo, Pemt, Pfdn1, Pgls, Pgrmc1, Phlda3, Phpt1, Pigr, Pklr, Plin3, Pc, Polg2, Pon1,
Ppp2ca, Prdx1, Proc, Psmb3, Psmb7, Psmc2, Psmc4, Psmd3, Psmd9, Psme1, Psme4, Puf60, Rab11a, Raly, Rbp1, Rdh7, Reep6, Rex1bd, Rexo2, RGD1564906, Rnd2, Rpl12, Rpp14, Rps15, Rpsa,
Sar1b, Sars1, Scarb1, Sdf2l1, Sdhb, Sds, Secisbp2l, Selenbp1, Sephs2, Serpina10, Serpina11, Serpina3m, Serpina3n, Serpind1, Shmt2, Sigmar1, Slc20a1, Slc22a1, Slc22a18, Slc22a7, Slc25a10, Slc25a20, Slc25a25, Slc25a3, Slc25a30,
Slc27a2, Slc37a4, Slc38a2, Slc39a4, Slc6a13, Slco1a8, Smad5, Sod1, Srrm2, Stard10, Sult1e1, Sult2a1, Swi5, Taldo1, Tbca, Timm13, Tmem14c, Tmem176a, Tmem205, Tmem223, Tmem53, Tob2, Trappc1, Trappc6a, Tsku,
Tst, Txndc15, Ugdh, UGT1A6, Ugt2b15, Use1, Vkorc1, Vps29, Yipf1, Ywhag, Zfp36, Zfp36l1

Down-regulated or lower (288):
Aadac, Aadat, Acaa2, Acadm, Acox1, Acsl4, Adhfe1, Auh, Akr1c14, Aldh3a2, Aldh6a1, Amfr, Ammecr1l, Ang, Ankrd13c, Apoa5, Apoc1, Arap1, Arf4, As3mt, Atp5f1a, Atp5mc3, Atp6ap2, Avpr1a, Bcap31,
Bkgd, Bola3, Btf3, Bzw1, C1h19orf12, C1qa, C1qb, C1qc, C1s, C2, C3, C4bpa, C4bpb, Ca3, Canx, Carhsp1, Ccdc47, Ccl5, Ccl6, Cd14, Cd1d1, Cd74, Cdc50a, Cdh1, Cdh17,
Cdo1, Ceacam1, Cela1, Cept1, Cfi, Chpt1, Clp1, Clpx, Cltc, Comt, Copa, Cpb2, Cth, Ctsc, Cxcl12, Cxxc5, Cyb5a, Cyp1a2, Cyp2c11, Cyp2e1, Cyp51, Dab2ip, Dcxr, Ddc, Depp1,
Dgat2, Dhrs3, Dhtkd1, Dio1, Dnaja2, Dpagt1, Dpyd, Dstn, Dusp7, Dynlt3, Ebp, Ece1, Echdc1, Echs1, Ehhadh, Ei24, Eif3h, Eif4a1, Ephx2, Ergic1, Esd, Etfb, F10, Fabp1, Fabp7,
Fbxo9, Fcna, Fem1b, Fetub, Fgb, Fmo1, Fmo5, Foxa2, Ftcd, Fth1, Furin, G0s2, G6pc1, Gabarap, Gbe1, Gc, Gk, Glul, Gnb1, Gnmt, Gnpnat1, Grhpr, Hacl1, Hadh, Havcr1,
Hibadh, Hmgcs1, Hmgn1, Hnrnpk, Hprt1, Hrg, Hsd17b10, Hspa5, Hspa8, Hypk, Icam1, Igfbp3, Immt, Inmt, Inpp5b, Inpp5d, Insig2, Ip6k1, Irf2bpl, Itih4, Kank1, Kdelr2, Pnp, Kmo, Krcc1,
Lipc, LOC100910973, LOC120101643, LOC120102456, LOC685548, Lrp1, Mal2, Man1a1, Manba, Manf, Marchf6, Mdh2, Mgat3, Mgst1, Mpc1, Mpnd, Mrfap1, Mrpl43, Mrps5, Msmo1, Myh9, Napa, Ndfip1, Ndufa3, Nherf1,
Nipsnap3a, Nit2, Nme1, Nme2, Nomo1, Nop9, Notch2, Nrep, Nsdhl, Os9, Ostf1, Otc, Pah, Papss2, Pcbp1, Pdia4, Pecr, Pex5, Pfkfb1, Pgk1, Phb2, Plg, Pon2, Popdc2, Ppif,
Ppp1r3c, Prkd3, Prodh1, Prodh2, Pts, Pttg1ip, Pxmp2, Pyroxd2, Ran, Rarres2, Rbis, Rbm39, RGD1561181, RGD1565157, Rida, Rnase4, Rpl23, Rpl29, Rpl32, Rpl35a, Rpl6, Rps17, Rps19, Rps20, Rps3a,
Rps6, Rps8, RT1-Da, Sc5d, Sdcbp, Selenof, Selenop, Serp1, Serpina3c, Serping1, Sert1, Slc10a1, Slc19a2, Slc34a2, Slc38a4, Slc40a1, Slco2b1, Smim14, Smpd1, Snw1, Sparc, Spcs3, Spp2, Sptbn1, Ssr3,
Stac3, Stat2, Stmn1, Sts, Stt3b, Sub1, Sult1a1, Sypl1, Tardbp, Tars1, Tfrc, Tgoln2, Timm17b, Timm8a1, Tm9sf2, Tmed10, Tmed2, Tmed7, Tmed9, Tmem150a, Tpt1, Tram1, Trap1, Trappc13, Ttc13,
Ttn, Tubb4b, Txn1, Txnip, Tyrobp, Ugp2, Upb1, Uqcrh, Urod, Uso1, Wfdc2, Ybx1, Zfand6
